# decitabine 451668 mouse GSE4768 sample 3108

Organism: Mus musculus
Source: Enrichr library Drug Perturbations from GEO
Set type: genes differentially expressed after treatment with a drug or compound
Resource: http://www.ncbi.nlm.nih.gov/geo/

Up-regulated or higher (374):
1200015M12Rik, 2010300F17Rik, 2700079J08Rik, 3000002C10Rik, 9530068E07Rik, A130040M12Rik, Abhd4, Acot10, Actg2, Actn4, Aga, Akirin1, Akirin2, Akr1b1, Akr1b8, Alas1, Amot, Ampd3, Ankrd1, Ankrd50, Anxa3, Anxa5, Anxa8, Ap3s1, Arpc3,
Arxes2, Asb5, Atp1b3, Atp5f1b, Atp5f1d, Atp5me, Atp5mk, Atp5pd, Atp6ap2, Atp6v0b, Atp6v0d1, Atp6v1a, Atp6v1d, Atp6v1g1, Atraid, Babam1, BC031181, BC052688, BC094435, Bex3, Bhlhe40, Blvrb, Btg1, C78339, Cacybp,
Calm1, Capg, Cat, Cav1, Ccnd1, Ccng1, Ccz1, Cdkn1a, Cdkn2b, Cep20, Chmp1b, Chuk, Cited2, Ckb, Cldn12, Clic4, Cln5, Clptm1l, Clu, Cndp2, Cnn1, Cnn3, Col4a2, Copa, Cops6,
Cops9, Coq10b, Cotl1, Cox17, Cox4i1, Cox6b2, Cox6c, Crct1, Crim1, Crip2, Crlf2, Cryab, Csf1, Csrp1, Csrp2, Scp2, Cyb5a, Cyc1, Cystm1, Dbi, Dctn6, Dcxr, Degs1, Dennd5a, Dnajb9,
Dnajc12, Dusp1, Dusp6, Dynlrb1, Dynlt3, E430024C06RIK, Eaf1, Ecm1, Edf1, Eef1b2, Eif1a, Eif2s3x, Eif3g, Eif3i, Eif4a2, Emc3, Emp3, Enpp5, Ereg, Errfi1, F3, F630007L15Rik, Fam120a, Fam98a, Fat1,
Fcf1, Fermt2, Fez2, Fhl1, Fhl2, Fkbp9, Fstl1, Ftl2-ps, Fuca1, Gadd45g, Gas6, Gask1b, Gba1, Gde1, Rgs16, Glipr1, Glod4, Glrx3, Cycs, Gm12481, Gm13363, GM19558, Gm2223, Gm4076, Gm6402, Gm7334,
Gm9222, Gm9790, Gnai3, Gng11, Golga7, Gpx3, Gpx8, Grem2, Grina, Gsn, Gstp1, Gyg1, Gzmd, Gzme, H1f2, H2ac18, H2bc13, H2bc4, Hacd1, Hadhb, Hbegf, Higd2a, Hmgn3, Hmox1, Hpcal1,
Hprt1, Hsbp1, Hsp90b1, Hspb1, Htra1, Ier3, Ier3ip1, Igfbp2, Igfbp6, Igfbp7, Ik, Iscu, Itm2a, Itpripl2, Kdelr3, Lamb1, Lasp1, Lce1h, Lce1i, Lgals3, Lgals9, Litaf, Llph, LOC100503721, Lrpap1,
Ltbp2, Mafk, Map1lc3a, Mcfd2, Mcl1, Mcts1, Mdm2, Mgll, Micos10, Mir22hg, Morf4l2, Mpc1, Pfn2, Mrfap1, Mrpl32, Mrpl39, Mt2, Mtpn, Myl12b, Myo1c, Nckap1, Ndfip1, Ndufa1, Ndufa6, Ndufa8,
Ndufb6, Nedd8, Nek9, Niban2, Nme1, Noct, Nptn, Nup88, Nupr1, Oaz1, Oxct1, P4ha1, Palld, Parp3, Pdgfc, Pdk4, Pea15a, Perp, Pet100, Pgam1, Pgam5, Pgk1, Pgrmc1, Phlda1, Phlda3,
Pja2, Plcxd2, Plin2, Plod2, Plpp1, Pls3, Pmaip1, Pmepa1, Pnp, Pnp2, Polr2k, Pomp, Postn, Ppt2, Prdx1, Prkg2, Prnp, Procr, Prr13, Prss23, Psmb2, Ptgs2, Pmp22, Rab7, Rassf6,
Rbm7, Reck, Rhoa, Rhob, Rhoq, Rnaset2a, Rnf181, Rnf34, Romo1, Rpl39l, Rps8, Rtn3, Samd4, Sap18, Sar1b, Saraf, Sat1, Scamp1, Sdc1, Sdf2, Sec23b, Selenok, Selenom, Selenos, Septin7,
Serinc1, Serinc3, Serpinb2, Serpine2, Sfn, Sgk1, Sh3bgrl, Shroom4, Siglecg, Slc2a1, Slc33a1, Slc6a8, Smad7, Smim14, Smurf2, Snap47, Snx17, Snx7, Spcs1, Sqstm1, Srp14, Srp9, Supt5, Surf4, Syngr2,
Taf9-ps, Taldo1, Tbca, Tbrg1, Me1, Tcfl5, Tfpi2, Tgfb3, Tgm2, Tgoln1, Thbd, Thbs1, Thy1, Timm17a, Tjp1, Tmem123, Tmem230, Tmem50a, Tmem70, Tnfrsf11b, Tns3, Tomm5, Tor1aip2, Tpp1, Tprg1l,
Trappc2, Trappc2l, Trp53inp1, Tsc22d1, Tsg101, Tuba4a, Tubb2a, Tusc3, Ube2e1, Uchl1, Unc50, Vamp5, Vamp8, Vbp1, Vcl, Vegfa, Vgll3, Vkorc1, Vnn1, Vps35, Wfs1, Zfp37, Zranb2

Down-regulated or lower (226):
Tcp1, Rpl28, C1qb, Dek, Rps16-ps2, Pfn1, Kpna2, Cdk4, Rpl22, Pkm, Etfb, Anp32b, Pclaf, Sparc, Rps27rt, Rpl11, Sox4, Col6a3, Col5a2, Rpl32, Rpl3, Clic1, Rpl38, Rpl14-ps1, Eif4a1,
Gm14419, Cct5, Ccnd2, Gm8225, Gabarap, Fau, Kif22, Pcna, Manf, Gm10709, Tmsb4x, Tuba1b, Rps26, Ybx3, Cdk1, Adm, Rpl35a, Ero1a, Serpinf1, Rpl7, Igf2, H2az1, Psma4, Actb, Rps11,
Dap, Ube2s, Ctxnd1, Ect2, Cthrc1, Rpl8, Ly6a, Tubb5, Nrep, Ap2m1, S100a11, Naca, Rps29, Rpl23, Ifitm2, Rps24, Tnc, H2ac23, Acta2, Prdx2, Fbln2, 6720475J19Rik, Ppia, Rpl39-ps1, Loxl3,
Anxa1, Jpt1, Hspe1, Rpl27a, Hsp90ab1, Rps19, Hmgb1, Stmn1, Rpl36al, Rpl36a, Pebp1, Birc5, Paics, Rplp1, Serpinh1, Ube2c, Eef1g, H19, Lyz2, Rpl35, Ndufa13, Rpl7a, Rheb, Snhg8, Kxd1, Loxl2,
Gm11847, Ptma, Vim, Rps12, Snrpf, Col1a2, Rpl10a, Polr2l, Ldha, Ubb-ps, Cdc20, Hnrnpu, Rps4x, Rpl26, Fam111a, LOC100503055, Ccdc80, Rpl10, Gm2710, Rps10, Rps28, Timp2, LOC100048552, Tmem126a, Gm16374,
Serpine1, Glrx5, Rps23, Rpl5, Ranbp1, Rrm2, Tpt1, Rps7, Cnn2, Inhba, LOC630855, Ccn5, Rps18-ps6, Hspd1, Rplp0, Col5a1, Stt3b, Slc25a4, Col6a1, Hmga1b, Efemp2, Cfl1, Lyz1, Timp1, Psmc3,
Rps27a, Hmgn1, Phgdh, S100a6, Ctss, Gm12508, Rpl27, ADSS, Rpl14, Rpl13, Rps17, Rpl17-ps10, Rps2, LOC100504949, Eif3f, S100a4, Rpsa, Rpl18a, Rpl4, Tuba1a, Rpl6, Cks2, Rpl37rt, Gm5643, Rpl23a,
Eno1b, Gapdh, Actg1, Rps15a, Snrpd2, Tagln, Cks1b, Cdh11, Bgn, Magoh, Hint1, Sumo2, Hnrnpab, Col2a1, Rpl37a, Nucleolin, Fscn1, Wnk1, Lgals1, LOC100505088, Atp6ap1, Col1a1, Tspan31, Npm1, Psat1,
Pcolce, Acta1, Selenoh, Rps5, Myl6, Ftl1, Hmgn2-ps1, Ank, Flna, Rps6-ps4, Mxra8, Eef1a1, Nme2, Srsf9, Tmsb10, Spp1, Rps3a1, Erh, Rplp2, Ripk2, Mcm4, Capns1, Gm10269, Rpl31-ps12, Rack1

Study: GSE4768
